# CPC006 NCIH508 6H-BRD-K73319509-40.0

Organism: Homo sapiens
Source: Enrichr library LINCS L1000 Chem Pert
Set type: genes differentially expressed after treatment with a drug or compound
Resource: https://clue.io/

Up-regulated or higher (102):
ACO2, ACSF2, ADCK2, ADCYAP1R1, AKIRIN2-AS1, ALDH1A3, APOA1, ARHGAP28, ARHGEF10, ATP6V0A1, BIN3, BMP15, C1QA, C1QB, CD84, CEP104, CEP68, CLN8, CLU, COCH, COL4A3, DEFB1, DR1, DTNA, EIF4E,
ENOPH1, ENSA, EPB41L1, EPS8L1, FAM107A, FOXM1, GM2A, HAVCR1, HTATSF1, HTR3A, IER3IP1, IGFBP1, IL17RB, IL22RA1, INPP5B, ITGBL1, ITIH3, KBTBD11, KCNK5, KIF15, KNL1, LILRB3, MARF1, MIA2, MLNR,
MMP1, MMP2, MOCS2, MPP3, NABP1, NOL7, NOX4, NPR2, NPR3, NPY, NQO2, NRXN2, PATJ, PLSCR2, PLXDC1, PLXNB1, PMPCB, PODXL, POLR3F, POP5, POU3F2, PPFIBP2, PPIA, PPP6R1, PRLR,
PRX, RENBP, RFX1, RIMS2, RNASEH2A, SERPINB3, SLC17A2, SLC22A1, SLC29A1, SLC30A10, SLC38A6, SLC38A7, SNAPC3, SOD2, SPINK2, SPPL2B, SQLE, SRC, SRPK3, STUM, TAF7L, TERF1, TMEM144, ULK2, WASHC3,
ZNF821, ZNF83

Down-regulated or lower (124):
ABCC6, ABCF3, ACTG1, ADAM17, ADAMTS9, ADM, ADRB2, ADRB3, ADSS2, AKR1C1, ALDOAP2, ALOX5AP, ALX3, ANXA11, AOX1, AP1M2, AP3S2, AQP1, ARFGEF1, ARID4B, ASB4, ASMT, ASPM, ASPN, ATG9A,
ATP2B2, ATP6V0E1, ATXN7L1, B4GALT1, BACE2, BBIP1, BFAR, BMP7, C14orf93, C2, CADM4, CALCOCO1, CALCRL, CASKIN2, CASP3, CCDC106, CCDC81, CCHCR1, CCL18, CCL5, CD86, CDK2, CEP83, CERS4, CHRNG,
CLCN7, COBLL1, COG7, CREB3L1, CRY2, CTNNA1, CYP4A11, DBP, DDX28, DLEC1, DLG3, DMP1, DNAJC12, DPT, DSG2, EDA, EHMT1, EIF1, ELAVL4, EPHB3, EPS8, EXTL1, FAM13A, FBXW10B, FRZB,
GABRE, GATA3, GP2, GRHPR, GSTZ1, GYS1, GZMA, H3-3B, HADHB, HDC, HGFAC, HIKESHI, HLF, HLTF, HMBS, HNRNPH2, HS2ST1, IFNA2, IL1B, INPP1, JADE2, KPLCE, LAMA3, MAPKBP1, MNAT1,
NFIL3, NPBWR2, NPRL2, PGRMC1, PIN1, PLA2G4A, PMP22, RAB31, RAP1GAP, RARB, RBM15B, RBM6, RFC2, RNH1, RSRP1, TAF4, TCERG1, TIMM17B, TOMM70, TPD52L2, TSPAN4, TXNDC9, XPNPEP2, ZNF586
